CPC008 HEPG2 6H-BRD-K10846167-10.0
Homo sapiens, Enrichr library LINCS L1000 Chem Pert

Set type: genes differentially expressed after treatment with a drug or compound
Resource: https://clue.io/

Up-regulated or higher (65):
- ADAMTS7 (ADAM metallopeptidase with thrombospondin type 1 motif 7)
- ADH5 (alcohol dehydrogenase 5 (class III), chi polypeptide)
- AFF1 (ALF transcription elongation factor 1)
- AKAP17A (A-kinase anchoring protein 17A)
- ALG8 (ALG8 alpha-1,3-glucosyltransferase)
- ANO10 (anoctamin 10)
- APC2 (APC regulator of Wnt signaling pathway 2)
- APMAP (adipocyte plasma membrane associated protein)
- AQP4 (aquaporin 4)
- ARHGAP19 (Rho GTPase activating protein 19)
- BBIP1 (BBSome interacting protein 1)
- C11orf71 (chromosome 11 open reading frame 71)
- C2CD2L (C2CD2 like)
- CADM4 (cell adhesion molecule 4)
- CALU (calumenin)
- CARMIL1 (capping protein regulator and myosin 1 linker 1)
- CASP1 (caspase 1)
- CCDC59 (coiled-coil domain containing 59)
- CCND2 (cyclin D2)
- CD84 (CD84 molecule)
- CHMP7 (charged multivesicular body protein 7)
- CIB2 (calcium and integrin binding family member 2)
- CLCNKB (chloride voltage-gated channel Kb)
- CLDN7 (claudin 7)
- CNKSR1 (connector enhancer of kinase suppressor of Ras 1)
- COX7C (cytochrome c oxidase subunit 7C)
- CPSF7 (cleavage and polyadenylation specific factor 7)
- DPT (dermatopontin)
- DUSP7 (dual specificity phosphatase 7)
- EID1 (EP300 interacting inhibitor of differentiation 1)
- EMC7 (ER membrane protein complex subunit 7)
- EPS8L2 (EPS8 signaling adaptor L2)
- ERAL1 (Era like 12S mitochondrial rRNA chaperone 1)
- FGFR3 (fibroblast growth factor receptor 3)
- GJB3 (gap junction protein beta 3)
- GTF2E2 (general transcription factor IIE subunit 2)
- GYG2 (glycogenin 2)
- HUNK (hormonally up-regulated Neu-associated kinase)
- IER3IP1 (immediate early response 3 interacting protein 1)
- IGFALS (insulin like growth factor binding protein acid labile subunit)
- IL22RA1 (interleukin 22 receptor subunit alpha 1)
- KCNQ2 (potassium voltage-gated channel subfamily Q member 2)
- KIF18B (kinesin family member 18B)
- KIF22 (kinesin family member 22)
- LDB3 (LIM domain binding 3)
- LIMK2 (LIM domain kinase 2)
- MAGI1 (membrane associated guanylate kinase, WW and PDZ domain containing 1)
- MLN (motilin)
- NEU2 (neuraminidase 2)
- NOP14-AS1 (NOP14 antisense RNA 1)
- PHC1 (polyhomeotic homolog 1)
- PHKB (phosphorylase kinase regulatory subunit beta)
- PPFIBP2 (PPFIB scaffold protein 2)
- PPIA (peptidylprolyl isomerase A)
- PPP1R7 (protein phosphatase 1 regulatory subunit 7)
- PRCP (prolylcarboxypeptidase)
- PTPRF (protein tyrosine phosphatase receptor type F)
- SHTN1 (shootin 1)
- TAF1D (TATA-box binding protein associated factor, RNA polymerase I subunit D)
- TAPBPL (TAP binding protein like)
- TCF3 (transcription factor 3)
- TGFB2 (transforming growth factor beta 2)
- UTP14A (UTP14A small subunit processome component)
- ZNF512B (zinc finger protein 512B)
- ZNF83 (zinc finger protein 83)

Down-regulated or lower (189):
ABCA1, ABCC8, ABCD2, ABCF1, ABLIM1, ACO2, ADAMTS2, ADAMTSL3, ADD3, AGRP, AHSP, AIP, AKAP13, AMDHD2, ANGPTL2, ANK1, ANKRA2, ANKRD10, AP3S2, APEH, AQP4, ARHGAP25, ARHGAP32, ATG4B, ATP2C1,
ATP6AP2, ATP8B4, AUH, AUP1, B3GALNT1, BABAM2, BAD, BCAT2, BCL7A, BHMT2, BMAL2, BMP2K, BNC2, BSPRY, BTG3, C5, CALU, CASP3, CASP6, CBR3, CCDC47, CCKBR, CCND3, CCT8, CD6,
CDKN1C, CHI3L1, CLDN11, CLPTM1, CNIH1, CNTLN, COMMD10, COPS7A, CPD, CREB1, CRHR1, CRIM1, CROCC, CRY2, CRYZL1, CSF3, CSTF2T, CTDSPL, CTRL, CTSD, CYLD, CYP27B1, CYP4A11, CYRIA, DAAM1,
DAXX, DCLK2, DCN, DDAH2, DEPDC5, DHX34, DLG3, DMAC2L, DNAI2, DNAJA3, DNALI1, DNM1, DR1, EED, EEF1E1, ELAC1, EML3, ENTREP3, EPO, ERC2, EVL, EXOC3, FAM13A, FBXL12, FCAR,
FCER1G, FFAR3, FKBP4, FLAD1, FLOT1, FNBP1, FOXA2, FTCD, FUBP3, FUCA1, FUT3, GABRB2, GAL, GBX2, GJB1, GNA11, GNA12, GNAI3, GNAS, GUCA1A, HBS1L, HDGFL3, HERC4, HIF1AN, HOXD10,
HROB, HSPH1, ICAM3, IGFBP1, IGHM, IGSF9B, JADE2, JMJD6, KHDC4, KIF14, KLHL21, LAGE3, LINC00597, LIPA, LPGAT1, MAP2K5, MELK, MNAT1, NMT1, NNT, NPEPL1, NREP, NRG1, NUP93, OGFOD3,
PAN2, PAXBP1, PHGDH, PLEKHH3, PLSCR3, PLXNA1, PPP1R14B, PPP1R17, PRC1, PSIP1, PSMD2, PSME2, RAD9A, RALA, RFPL2, RNH1, RPN1, SH3BP5, SIKE1, SLC22A1, SLC38A6, SLC52A1, SORBS3, SPN, SPR,
SSTR3, STAT3, STAT5B, SYP, TCAF1, TMCO1, TOMM70, TSR3, URI1, USP14, VAPB, WASHC5, YJU2, ZNF586
